Up-regulated Genes In Cerebellum Of Dox Treated FRDAkd Vs WT Mice At 12 Wk GSE98790
Mus musculus, Enrichr library HDSigDB Mouse 2021

Study: GSE98790
Set type: gene signatures collected for Huntington's disease research
Resource: https://www.hdinhd.org/

Genes (96):
Gpx3 Aph1b Hnrnpdl Pgm1 Zbtb18 Zfp36l1 Rbm3 Fxyd6 Rb1 Ythdf2 Taf13 Sptssa Cacna1g Ghitm Polr1f Acaa2 Fbxl3 Acadsb Cnksr2 Slc23a2 Idh2 Lgals3 Olfml1 Dcn Ube2d3
Ctnnd2 Il33 Ptpra Bmpr1a Mgst1 Lpl Sltm Grb14 Eif4ebp1 Dst Tyrobp Aldh6a1 Vat1l Lgals3bp Nap1l5 Insig1 Aldh1l1 Slc38a5 Tmem176b Nol4 Cabp2 Vcam1 Ednrb Etnppl Icam1
Epm2aip1 Lcn2 Gstm2 Atp6v1a C1galt1c1 Sncg S100b Ptges3 Dld Lpar1 Rab10 Trem2 Sh3bgrl Selenop Rnf11 Ywhae Pabpc1 Rdh5 Ndrg2 Cirbp Zic3 Hadhb Dynlt3 Hfe Reep6
Slco1c1 Hcfc1 Tceal1 Vps29 Clcn3 Setx Celf2 C4b Gabarapl2 Etfa Zcchc3 Slc16a8 Pgrmc1 Sparcl1 Timmdc1 Dazap2 Gnaq Asns Cav1 Steap1 Marcksl1
